Organism: Homo sapiens
Source: Enrichr library LINCS L1000 Chem Pert Consensus Sigs
Set type: genes differentially expressed after treatment with a drug or compound
Resource: https://maayanlab.cloud/sigcom-lincs/#/Download

Up-regulated or higher (243):
ABI1, ADD3, ADM, AGO3, AGPAT5, AKR1C1, AKR1C2, AKR1C3, AKR7A2, ANP32E, ANXA6, AOPEP, ARL6IP5, ARMCX1, ATAD2, ATG3, ATXN1, AZGP1, BAG3, BBX, BCHE, BCL11B, BPHL, BSPRY, C1RL,
CALB1, CALCA, CAPN2, CCL19, CCL20, CCL5, CCNB1, CCNG1, CD200, CD3D, CD58, CDC73, CDH2, CDH3, CDK13, CHST1, CIAO3, CKS2, CLEC11A, COL15A1, COL2A1, COXFA4L2, CPD, CRABP1, CSNK1G2,
CTBP2, CTTN, CXCL10, CXCL11, CXCL13, CXCL5, CXCL9, DCLRE1C, DIO1, DNAJC1, EPB41L3, ERAP2, ESR1, ESRP1, F5, FAM120A, FBLN5, FBXL12, FKBP14, FLNB, FLT3, FNDC3B, FYB1, G3BP1, GADD45G,
GCH1, GNA14, GRB14, GSTA4, GZMK, HAO2, HLA-DQA1, HMG20B, HOXB6, HOXC6, HPGD, HS3ST1, HSPA14, HSPA1A, HSPA2, IDI1, IFRD2, IGFBP2, IGFBP5, IKBKE, IL2RG, IL32, IL6R, ING1, INSM1,
INTS6, ITGA4, JARID2, KCNN2, KDELR1, KDM5A, KHDRBS3, KIF1A, KLF11, KLK3, KLK6, KRCC1, KRT7, KYAT3, KYNU, L1TD1, LAIR1, LAMC2, LGALS3BP, LMCD1, LSM5, LSM7, LTBP4, MAGEA12, MAL,
MAP1B, MAP7, MAPK13, MFSD1, MLLT10, MSRB2, MTPAP, MYB, MYCN, NCALD, NDFIP1, NDRG1, NEBL, NEFH, NFAT5, NOC3L, NPDC1, NR1D2, NREP, NRN1, NSG1, PAN2, PCBP4, PCOLCE2, PCP4,
PDE10A, PEBP1, PFKP, PGAM1, PHLDA2, PIP, PIP4K2A, PITPNC1, PITRM1, PLEKHM1, PLSCR3, POLG2, POLR2I, PPA2, PPARG, PPP1R14B, PRKAG2, PRRG4, PSMB8, PSMB9, PTDSS1, PTGDS, PTGER4, QDPR, RAD23B,
RASSF1, RBL2, RDH11, RHCG, RHOB, RIPOR2, RNF125, ROBO1, RPL10, RPL36, RRS1, RSRP1, SCAMP1, SELENOP, SEPHS1, SERPINB5, SERPINE2, SF3A2, SH2D1A, SH3BGRL3, SH3YL1, SKAP1, SLC25A46, SLC39A6, SLC6A15,
SMAD5, SNX7, SORD, SPARC, SPART, SPIN1, SPTAN1, SRP72, SRSF1, SSR1, STAR, STIMATE, STUB1, SVIL, SYNJ2, TARP, TBC1D4, TBC1D9B, TBCB, TCN1, TFF1, TKT, TMEM106B, TMEM258, TMEM260,
TMEM47, TMEM87A, TNFRSF11B, TOR1A, TOR1AIP1, TOX3, TPD52L1, TPM4, TXNDC9, UGT8, USP48, VLDLR, WAC, YME1L1, ZDHHC6, ZIC1, ZNF185, ZNF248

Down-regulated or lower (247):
ABCC4, ACE2, ACO2, ACOT9, ADAMDEC1, ADIRF, AHNAK2, ALDH1A2, ALOX15B, ANPEP, ANXA4, APBB2, APOLD1, AREG, ARNT2, ASAP2, ASS1, ATF3, ATP5IF1, BLNK, BLVRB, BMP4, BPGM, BTG3, C2CD5,
C3, C5AR1, CA2, CAPZA2, CASP10, CASP7, CAST, CAVIN2, CCL4, CD209, CD55, CD9, CDK17, CDK5RAP3, CDKN1A, CEBPA, CES2, CHAC1, CHMP5, CHST15, CKB, CLDN5, CLEC10A, CLGN, CLIC5,
CNDP2, COL5A2, COL6A1, CPA3, CPM, CPS1, CSRP1, CXADR, CXCL2, CYP2J2, DEFA5, DEFB1, DGAT1, DHRS11, DHRS2, DIPK1A, DKK1, DLD, DNAJA3, DNMBP, ECI1, EEF1A2, EHD2, EIF1AY, EML1,
EMP1, ENPP4, EPHA2, EPS8, EREG, EZR, FBLN1, FBXO11, FEZ1, FGFR3, FKBP11, FOLR1, FOXF2, FTH1, GAS6, GC, GDF15, GMPR, GNA15, GNAI1, GNAS, GNG11, GPD1L, GPER1, GPR183,
GSDME, GUCA2A, HADHB, HDC, HERC1, HERPUD1, HMGCS2, HSD17B2, ICAM2, ID1, IFI30, IGHMBP2, IL10RA, INHBB, IRF8, JCHAIN, KCNJ2, KCNN3, KCTD5, KIF20A, KLK5, KRT23, LAMP3, LDB2, LGALS1,
LGALS3, LPL, LRRC17, LTF, LXN, LYPD1, MALL, MDK, MECOM, MICAL2, MID1, MMD, MN1, MT1M, MUC16, NAMPT, NDUFA6, NELL2, NES, NLRP2, NPTX2, NXN, OLFM4, OLFML2A, OSBPL3,
PAPSS2, PBLD, PCK1, PDE2A, PDE4A, PDHA1, PDLIM4, PELI1, PFKM, PGC, PIP5K1B, PLBD1, PLEKHA5, PLK2, PLS1, PLTP, PNOC, POU2AF1, PPL, PPOX, PRKAR2B, PRKCI, PRKD3, PRSS3, RAB11FIP1,
RAB21, RAB9A, RAMP1, REEP1, REG1A, REG3A, RGCC, RGS1, RGS4, RGS5, RNASE1, RPS4Y1, RPS6KA2, RRAS2, SAMSN1, SAT1, SCGB1D2, SCGB2A1, SDC4, SEC14L1, SELENBP1, SERPINI1, SESN1, SI, SIRT3,
SLC12A7, SLC16A5, SLC1A3, SLC22A4, SLC25A14, SLC26A3, SLC38A1, SLC43A3, SLC4A4, SLC7A5, SLCO4A1, SLPI, SNCA, SNX11, SOX9, SPARCL1, SPINK1, SPON1, SPRY1, SRGN, SST, STC2, SUB1, SUPV3L1, TAL1,
TFRC, TIE1, TM4SF1, TMEM268, TMSB15A, TMT1A, TNFAIP6, TNFRSF17, TNFRSF21, TNFSF10, TPSAB1, TPSB2, TSC22D1, TST, UGT2B17, VAMP8, VSIG4, VWF, XK, ZDHHC7, ZEB1, ZNF586

Gene list: Eflornithine
